Organism: Homo sapiens
Source: Harmonizome dataset NIBR DRUG-seq U2OS MoA Box Gene Expression Profiles
Set type: drug perturbation
Association: gene-drug perturbation associations by differential expression of gene following drug perturbation
Measurement: gene expression by RNA-seq

Increased expression (44):
NUDC, RPL34, TIMM8B, RPLP1, RPL35A, DAD1, TNNT1, RPL35, RNF126, ADIPOR2, VCX2, RUVBL2, RPL28, BOP1, SERF2, HSPB1, APRT, RPS19, CARS2, NT5DC2, SRP14, STOML2, C19orf33, CDC20, SEC11A,
KRT18, PLRG1, CCNI, PHPT1, SDC4, FES, MFGE8, KRT17, PPDPF, IDH3G, MPG, SELENOM, RPL18A, MZT2B, SPCS1, SYNGAP1, LOC112694756, TAF10, GPS2

Decreased expression (7):
PSMD10, TPM1, ZNF248, WRNIP1, TRMT6, DTD1, SUGP2

Gene list: BE-45-VH04_0.1uM
Dose=0.1uM, Ethyl 3-[(phenylmethyl)amino]-4-pyridinecarboxylate (Novartis, 67273817)
Link: https://pubchem.ncbi.nlm.nih.gov/compound/67273817
